# MAP2K5 knockdown 96h PC3

Organism: Homo sapiens
Source: Enrichr library L1000 Kinase and GPCR Perturbations
Set type: genes differentially expressed after knockdown, knockout, mutation or overexpression of the named gene
Resource: https://clue.io/

Up-regulated or higher (300):
A4GALT, A4GNT, AAMDC, ABCB9, ABO, ACOX1, ACVRL1, ADGRF1, ADRA1A, AFDN, AKR7A2, ALDOA, ANKS1B, ATAT1, ATP5F1B, ATP6V0E1, ATPAF2, AVPR1A, B3GALT4, B9D2, BAHD1, BAIAP3, BAK1, BAZ2A, BCAP29,
BMP8B, BUD31, CALM2, CAPN5, CCDC22, CCHCR1, CDC5L, CDX4, CEP162, CES1, CFAP70, CFL1, CHRNA10, CHRNE, CLDN14, COX6C, CPNE6, CRHR1, CRYBG2, CYP2A7, CYP2D6, DKFZP434C153, DMRT1, DOCK9, DYRK1B,
EEF1A1, EEF1B2, EEF1G, EMSY, EPN1, ESRRA, EXD3, EXTL1, F2RL3, FAM124B, FAM13C, FBXL4, FETUB, FKBP8, FOXD2, FOXP3, FUT6, FZD9, FZR1, GAB1, GALK1, GALNT8, GAPDH, GDAP2, GDNF,
GJC2, GLP1R, GNAS, GPR63, GRAP, GRIN2B, GTPBP10, GUCY2F, GYS2, H4C6, HBP1, HMGB1, HNF1A, HNRNPA2B1, HOXA6, HOXD9, IBA57, IDH1, IFNA1, IFNA6, IFNW1, IFT54, IGHV5-78, IL23A, IL25,
IPPK, ITSN2, JAK3, KCND1, KDM5B, KIAA0319, KIAA1654, KIR3DX1, KIT, KLF8, KNL1, KRT3, KSR1, KXD1, L3MBTL1, LATS1, LCOR, LIG4, LLPH, LMTK2, LOC100130354, LOC440792, LOC79999, LPAL2, LPAR2,
LYPLA2P1, MAGEB4, MANEA, MASP1, MATN1, MAU2, MED14, MGAT3, MINK1, MKRN2, MMP27, MT1H, MT1HL1, MT1X, MT2A, MTNAP1, MTNR1B, MYH14, MYL6, MYO15A, MYO1A, NBR2, NCR2, NECTIN1, NFRKB,
NFYA, NGDN, NIPAL3, NME1, NMUR1, NOP14-AS1, NPY4R, NR2F6, OCM2, OMP, ONECUT1, OPRL1, OR11A1, OR2H1, OR3A3, OTOF, OVOL1, OXT, P2RX3, PAK1, PAOX, PARP11, PCDH11X, PCDH11Y, PCDHA10,
PCDHGA11, PCSK6, PDIA2, PFKFB2, PKM, PLXNB1, PPARD, PPP4R4, PRDM10, PRICKLE3, PRKX, PRO2012, PRX, PTGDR, QSER1, RAB8A, RANBP3, RAP1GAP, RAP2B, RAPGEF3, RASSF7, RBM48, RECQL5, RNLS, RPL14,
RPL19, RPL21, RPL23A, RPL24, RPL27, RPL29, RPL30, RPL32, RPL34, RPL36A, RPL36AL, RPL37, RPL39, RPL41, RPL6, RPL7A, RPL8, RPL9, RPLP0, RPLP1, RPS10, RPS12, RPS13, RPS15, RPS15A,
RPS16, RPS18, RPS19, RPS20, RPS23, RPS24, RPS25, RPS27, RPS27A, RPS29, RPS3, RPS4X, RPS4Y1, RPS5, RPSA, RSF1, RXRB, SAMD14, SCAND2P, SERGEF, SFRP5, SGSM3, SH3BGRL3, SIGLEC8, SIK2,
SLC13A4, SLC15A1, SLC25A6, SLC28A3, SLC30A4, SLC52A1, SLC6A7, SLC7A2, SMAD9, SOX30, SPATA31C2, SPICE1, STK11, STK38, STXBP5L, SUN1, TBC1D22A, TBX5, TBXA2R, TCF3, THAP3, TLL2, TLX1, TMC6, TMEM143,
TMEM238L, TMEM40, TMSB10, TNXB, TREH, TRIM3, TRPC3, TSBP1, TTC21B, TTC22, TUBA1B, TUBA1C, UBA52, UBC, UBE2I, ULBP2, USP2, VENTXP1, VPS28, VPS33A, ZCCHC4, ZFTRAF1, ZMAT5, ZNF613, ZNF639

Down-regulated or lower (300):
AAK1 ABI2 ACACA ACKR5 ADAM5 ADCY10 ADGRV1 ADI1 ADRB1 AGFG2 AKAP6 ALMS1 AMBN AMZ2 AP4E1 ARL5A ASIC2 ATP2C1 ATP6V0A2 B4GALT2 BABAM2 BARX1 BICRA BMP1 BPY2
CAB39 CABP5 CACNA1F CADM3 CADM4 CAMK2A CAPN10 CATSPERG CCDC15 CCDC85B CCDC86 CCKAR CCR4 CCT8L2 CD101 CD40LG CDC20 CDC25B CDC25C CFAP74 CHD9 CHMP3 CHMP4A CHRM2 CHRNA6
CIAO1 CIITA CLASP1 CLCF1 CNGB1 CNTNAP2 COPS8 CRHR2 CRYBA1 CST8 CTAGE11P CZIB DAB1 DAG1 DDX10 DDX18 DIAPH3 DISC1 DNPEP DOCK5 DRD5 DSTYK EDRF1 EEF2KMT EIF3A
EMILIN2 ERICH1 ETV3 EXOSC2 FAM182B FAM224A FGF16 FGF22 FKRP FNDC3A FOXL1 FOXN3-AS2 FRS3 FSHR FSTL4 GABRG3 GARNL3 GBX1 GLI2 GOLT1B GOSR1 GP6 GPATCH4 GPR12 GPR173
GPR21 H2BC12 HCG9 HNRNPA3P1 HNRNPDL HOXB8 HR44 HRH3 HS3ST3B1 HTR1D IARS2 IFNA2 IL9 INKA2 IPO9 ISG20L2 ITGA2B JADE2 JMJD6 KCNA2 KCNB2 KCNJ5 KCNK7 KCNQ2 KIF20A
KIRREL1 KLHL35 KRT33B KRT35 KRT38 KRT85 KRTAP1-3 KRTAP2-4 KRTAP4-7 LAMB4 LANCL1 LILRA5 LINC00837 LOC100131532 LOC100505870 LOC51145 LOC729799 LOC730227 LRAT LRTM1 LUZP4 LZTS1 MAP2K5 MATR3 MBD2
MBOAT7 MC2R MECP2 MEPE METTL25B MIOS MLEC MLYCD MTMR10 MTMR8 MTOR MUSK MUTYH MYCN MYO7B NAG18 NCR1 NF1 NHLRC2 NLRP3 NME8 NPVF NPY2R NRL NUDT7
ODR4 OPRM1 OR10C1 OR1D2 OR1G1 OR2J2 OR7C1 P3H3 PBOV1 PCDHA9 PCDHB1 PCNX2 PCYT1B PDE11A PDE1C PGRMC2 PHAF1 PIK3R5 PIP4K2B POLR2C POU3F1 POU6F2 PPIA PPP2R5E PREB
PRKAA2 PRKCE PRKN PRO2964 PRPF40A PRR3 PRY PTCD2 PTPRJ PUF60 QPCTL QTMAN R3HDM1 RAD17 RBMY2FP RCVRN REEP5 RGS6 RITA1 RNF31 RPL12 RPS17 RPS2P45 RUNX2 SAP130
SEC14L4 SEC23IP SEL1L SFSWAP SGCD SIRPB1 SLC12A4 SLC18A1 SLC25A30 SLC25A5 SLC39A9 SLC5A7 SLC6A2 SLCO1A2 SMAD5-AS1 SMIM2 SNORA21 SNRNP200 SNRPA SOCS7 SOX14 SPAM1 SRSF8 ST8SIA2 STOML1
SUGP1 SUPT20H SYDE1 TACR1 TAS2R13 TAS2R16 TAS2R7 TCP10L3 TDRKH TECTA TEF TEX13B TEX41 TGOLN2 TIMM17A TIMP1 TLL1 TMEM209 TMEM214 TMEM39A TNFRSF4 TNFSF8 TOE1 TRAIP TRAM2
TRMT44 TRPM1 TXNDC15 TYW1 ULK4 USH2A USP22 USP34 USP53 VAC14 WDR4 WNT2B XCR1 XIST YME1L1 ZC3H7B ZNF221 ZNF280A ZNF324 ZNF324B ZNF460 ZNF550 ZNF749 ZNF79 ZZEF1
